# LJP006 HCC515 24H-A443654-0.37

Organism: Homo sapiens
Source: Enrichr library LINCS L1000 Chem Pert
Set type: genes differentially expressed after treatment with a drug or compound
Resource: https://clue.io/

Up-regulated or higher (145):
- AARS1 (alanyl-tRNA synthetase 1)
- ABCB6 (ATP binding cassette subfamily B member 6 (LAN blood group))
- ACTMAP (actin maturation protease)
- AKR1C1 (aldo-keto reductase family 1 member C1)
- AKR1C2 (aldo-keto reductase family 1 member C2)
- ARHGEF2 (Rho/Rac guanine nucleotide exchange factor 2)
- ARL8B (ARF like GTPase 8B)
- ASNS (asparagine synthetase (glutamine-hydrolyzing))
- ATF4 (activating transcription factor 4)
- ATP6V0D1 (ATPase H+ transporting V0 subunit d1)
- BEX1 (brain expressed X-linked 1)
- BIRC2 (baculoviral IAP repeat containing 2)
- BNIP3L (BCL2 interacting protein 3 like)
- CA2 (carbonic anhydrase 2)
- CBS (cystathionine beta-synthase)
- CCDC92 (coiled-coil domain containing 92)
- CCNB1IP1 (cyclin B1 interacting protein 1)
- CDC25B (cell division cycle 25B)
- CDKN1B (cyclin dependent kinase inhibitor 1B)
- CEBPG (CCAAT enhancer binding protein gamma)
- CHAC1 (ChaC glutathione specific gamma-glutamylcyclotransferase 1)
- CHRM3 (cholinergic receptor muscarinic 3)
- CKS2 (CDC28 protein kinase regulatory subunit 2)
- CLC (Charcot-Leyden crystal galectin)
- CPVL (carboxypeptidase vitellogenic like)
- CRTC3 (CREB regulated transcription coactivator 3)
- CRYAB (crystallin alpha B)
- CXCL9 (C-X-C motif chemokine ligand 9)
- DDIT3 (DNA damage inducible transcript 3)
- DDX39A (DExD-box helicase 39A)
- EIF4EBP1 (eukaryotic translation initiation factor 4E binding protein 1)
- F13A1 (coagulation factor XIII A chain)
- FCGR1BP (Fc gamma receptor Ib, pseudogene)
- FHL1 (four and a half LIM domains 1)
- FOXO4 (forkhead box O4)
- FRZB (frizzled related protein)
- GADD45A (growth arrest and DNA damage inducible alpha)
- GADD45B (growth arrest and DNA damage inducible beta)
- GARS1 (glycyl-tRNA synthetase 1)
- GATA2 (GATA binding protein 2)
- GLA (galactosidase alpha)
- GLS (glutaminase)
- GLUL (glutamate-ammonia ligase)
- GPR183 (G protein-coupled receptor 183)
- GPX3 (glutathione peroxidase 3)
- GRB10 (growth factor receptor bound protein 10)
- GRN (granulin precursor)
- H2AC6 (H2A clustered histone 6)
- H2AZ2 (H2A.Z variant histone 2)
- H2BC12L (H2B clustered histone 12 like)
- H2BC5 (H2B clustered histone 5)
- H2BC8 (H2B clustered histone 8)
- HEY1 (hes related family bHLH transcription factor with YRPW motif 1)
- HHEX (hematopoietically expressed homeobox)
- HMOX1 (heme oxygenase 1)
- HSD17B11 (hydroxysteroid 17-beta dehydrogenase 11)
- ID4 (inhibitor of DNA binding 4)
- IFRD1 (interferon related developmental regulator 1)
- IGKV1-5 (immunoglobulin kappa variable 1-5)
- IGKV4-1 (immunoglobulin kappa variable 4-1)
- IGLJ3 (immunoglobulin lambda joining 3)
- INSM1 (INSM transcriptional repressor 1)
- ITGA7 (integrin subunit alpha 7)
- KLF10 (KLF transcription factor 10)
- KLF6 (KLF transcription factor 6)
- KLF7 (KLF transcription factor 7)
- KLF9 (KLF transcription factor 9)
- KLHL24 (kelch like family member 24)
- KRT16 (keratin 16)
- KRT17 (keratin 17)
- KYNU (kynureninase)
- LAMP1 (lysosome associated membrane protein 1)
- MAFB (MAF bZIP transcription factor B)
- MAP1LC3B (microtubule associated protein 1 light chain 3 beta)
- MAP2 (microtubule associated protein 2)
- MAPT (microtubule associated protein tau)
- MEIS1 (Meis homeobox 1)
- MMP7 (matrix metallopeptidase 7)
- MS4A3 (membrane spanning 4-domains A3)
- MTHFD2 (methylenetetrahydrofolate dehydrogenase (NADP+ dependent) 2, methenyltetrahydrofolate cyclohydrolase)
- NEAT1 (nuclear paraspeckle assembly transcript 1)
- NEFL (neurofilament light chain)
- NIBAN1 (niban apoptosis regulator 1)
- NISCH (nischarin)
- NONO (non-POU domain containing octamer binding)
- NOTCH3 (notch receptor 3)
- NPC1 (NPC intracellular cholesterol transporter 1)
- NPR3 (natriuretic peptide receptor 3)
- NREP (neuronal regeneration related protein)
- NRGN (neurogranin)
- NTRK2 (neurotrophic receptor tyrosine kinase 2)
- NUPR1 (nuclear protein 1, transcriptional regulator)
- NXF1 (nuclear RNA export factor 1)
- OLFML2A (olfactomedin like 2A)
- OSBPL1A (oxysterol binding protein like 1A)
- PARP2 (poly(ADP-ribose) polymerase 2)
- PCBP2 (poly(rC) binding protein 2)
- PCK2 (phosphoenolpyruvate carboxykinase 2, mitochondrial)
- PDE2A (phosphodiesterase 2A)
- PELI2 (pellino E3 ubiquitin protein ligase family member 2)
- PHGDH (phosphoglycerate dehydrogenase)
- PLIN2 (perilipin 2)
- PLPBP (pyridoxal phosphate binding protein)
- PLPP3 (phospholipid phosphatase 3)
- PPP1R3C (protein phosphatase 1 regulatory subunit 3C)
- RAB32 (RAB32, member RAS oncogene family)
- RAP1GAP2 (RAP1 GTPase activating protein 2)
- RGCC (regulator of cell cycle)
- RGS5 (regulator of G protein signaling 5)
- RIOK3 (RIO kinase 3)
- RNASE2 (ribonuclease A family member 2)
- RRAGD (Ras related GTP binding D)
- RSRP1 (arginine and serine rich protein 1)
- RTN1 (reticulon 1)
- S100A2 (S100 calcium binding protein A2)
- SCAND1 (SCAN domain containing 1)
- SCGB2A2 (secretoglobin family 2A member 2)
- SERPINB2 (serpin family B member 2)
- SFN (stratifin)
- SLC1A3 (solute carrier family 1 member 3)
- SLC7A11 (solute carrier family 7 member 11)
- SNHG32 (small nucleolar RNA host gene 32)
- SNN (stannin)
- SPEN (spen family transcriptional repressor)
- SPINK1 (serine peptidase inhibitor Kazal type 1)
- STK38L (serine/threonine kinase 38 like)
- STX1A (syntaxin 1A)
- SULT1C2 (sulfotransferase family 1C member 2)
- TKT (transketolase)
- TPP1 (tripeptidyl peptidase 1)
- TPSB2 (tryptase beta 2)
- TRIB3 (tribbles pseudokinase 3)
- TSC22D3 (TSC22 domain family member 3)
- TUBB2A (tubulin beta 2A class IIa)
- TXNIP (thioredoxin interacting protein)
- ULK1 (unc-51 like autophagy activating kinase 1)
- UPP1 (uridine phosphorylase 1)
- VAT1 (vesicle amine transport 1)
- VCL (vinculin)
- VEGFA (vascular endothelial growth factor A)
- WIPF2 (WAS/WASL interacting protein family member 2)
- ZDHHC6 (zDHHC palmitoyltransferase 6)
- ZFYVE26 (zinc finger FYVE-type containing 26)
- ZNF410 (zinc finger protein 410)
- ZNF91 (zinc finger protein 91)

Down-regulated or lower (106):
ABAT, ABCD3, ACLY, AKAP12, ALDH1A3, ATP1B1, ATP2C1, B3GNT1, BAG2, BASP1, BEX3, BNIP3, CADM1, CADPS2, CANT1, CCL2, CCND3, CEMIP2, CFAP298, CIRBP, CLU, CMAHP, COLEC12, CPB1, CTSC,
CYB5R2, DCTD, DHCR24, DMD, EFEMP1, EHBP1, EIF5A, EPHB2, FABP5, FGFR3, FIS1, GALNT12, GET1, GSTA4, GTF2A2, GTF2H5, HLA-DQA1, HSPE1, IARS2, IGFBP3, IGSF3, LAPTM4B, LBP, LEF1, LGALS3BP,
LGR5, LRBA, LRPAP1, LXN, MANSC1, ME2, MSMB, NEK7, NFE2L3, NLRP2, OSBPL10, PAPSS2, PCCA, PCCB, PDIA6, PFKP, PHLDA1, PON2, PON3, PPFIBP1, PRAME, PSMD4, PTGES, PTP4A1, RARRES1,
RGS2, ROBO1, RPS11, RRM2, SCCPDH, SCNN1A, SEMA3C, SERPINA5, SERPINE2, SERTAD2, SKIC8, SLC26A2, SLC44A4, SRI, STAT1, STC1, SULF1, TFPI2, TGM2, THBS1, TMEM14A, TNC, TNFSF10, TSPAN8, TUSC3,
UPK1B, USP6NL, UXS1, WNT5A, ZMAT3, ZNF451
